# CRCGN009_HEPG2_24H:K02

Organism: Homo sapiens
Source: Harmonizome dataset Carcinogenome Chemical Perturbation Carcinogenicity Signatures
Set type: small molecule perturbation
Association: gene-small molecule perturbation associations by differential expression of gene following small molecule perturbation
Measurement: gene expression by L1000 assay

p-cresidine 19.4 um perturbation at 24 h in HEPG2 (Carcinogenome)

Increased expression (1000):
DNM1, RPL39L, ADRB2, C2CD2, ST3GAL5, NANOS3, KLHL21, TGFB3, BTK, ABCC5, BACE2, GHR, HERC6, CAPN1, HOXA10, P4HTM, PAX8, CCNA1, CCL2, SPTLC2, RRS1, COL4A1, LCN2, VPS28, PMM2,
PMAIP1, CD180, PPARG, STAP2, SYNGR3, ETV1, MAP7, CPA4, AXIN1, SLC6A5, CYCS, C2CD2L, CCDC92, NID2, MEOX1, ADIPOQ, KIT, TIAM1, CXCR2, PLIN1, CRK, MS4A2, BDKRB2, MMP2, PIK3R3,
SCYL3, NOTCH1, E2F2, TM7SF2, RNF122, TLR7, TAC4, TAAR2, IGF1, PLCG2, MCOLN1, MAMLD1, CBL, ADAM21, RASL12, GUCA1B, SIRT6, GTF2IRD2B, CILP, GSTM5, GFPT2, INPP4B, KCNK1, CHRDL1, CSGALNACT1,
TRHR, KCND1, CD19, CRISPLD2, COL14A1, CASP2, CBR3, AQP7, OLFML1, TAS2R13, GPD1, SLC66A3, CPZ, ASPA, MTERF4, ALS2CL, AIPL1, C1QTNF3, EVC, TFCP2L1, CNTRL, QRSL1, UBE2L6, LGI2, KCNAB3,
STARD8, ASIC3, SPON1, PKN1, SLC15A2, FOXN1, ADPRH, RPS6KA5, FAM90A1, ATF7IP2, ADAMTSL4, ZNF816, GPR132, DEPTOR, TREML2, EML3, TUBA8, IL36RN, INO80D, TGM5, COL4A2, ADGRE5, PTCRA, CHST4, ZNF507,
NFATC4, PRH1-TAS2R14, IKZF2, BRS3, TPSAB1, NTSR2, CCDC9, ANKRD34C, ADGRE2, TASL, ZBTB44, PLPP1, IL6, IL1R1, SEMA7A, PYGM, VSTM4, ZNF701, SLC22A14, PLEKHG5, LOC107985101, MLLT11, GFM1, NPFF, GRM6,
ZNF835, MMP23B, AEBP1, DIO3, FOXH1, TRIM6-TRIM34, CCDC177, ABHD6, AMHR2, UNC5C, LIPE, KIF5A, SNAP25, CORO2B, ULK1, ACKR1, CIAO3, CXCR4, SYK, MAGEL2, HSD17B1, FMO1, ELL, IL19, VAV1,
SCN1B, DHX29, GNG13, PRDM5, CKMT2, TET3, CDH20, ZNF253, CXCR1, FAM107A, USP19, EEF1AKMT4-ECE2, COL4A4, SETD1B, MGAM2, TBC1D10C, GJA9, CALB1, CD1C, CEBPD, TEC, PCDHGA5, OGN, SP140, ZBTB6,
BCO1, TAS2R3, ZNF446, PARD6B, SAMD4B, ZNF343, CAMK1G, AOC3, NPY4R2, MUC1, WNT2, TPD52L1, IL1B, NAV3, NTS, SASH1, MCPH1, TAS2R4, OR1D4, ADAMTS9, SLC17A7, ADAM30, SCUBE2, PISD, COQ8B,
FBN1, CHRNA6, RAB21, GNAT3, ZIC4, CRYM, LOC128966601, BTN1A1, CRYBB1, OR1G1, PCDHGB5, SHOX, CALB2, CACNA2D3, CHODL, ADRA2A, MAP3K8, CNTN1, ZNF34, EVL, ZFTRAF1, CCT8L2, DGKG, ARHGAP15, SYT1,
BUB1B-PAK6, IMPA2, CEP41, LAMP5, KCNA10, SAP25, MMRN2, BEST1, PPEF2, LHX1, OR5I1, PYCR3, ITIH5, PDE1B, H2BC21, PGLYRP4, OR10H3, OGFOD2, PRR5, TMEM59L, F13A1, ATP8B4, MGAM, TRPV5, NPHP1,
NIPSNAP3B, SLC24A4, ADAMTS6, TRIM38, FAM110B, MAP6D1, GIPR, EZH1, NNAT, OR11A1, GP6, CCR6, OXCT1, EN2, PRSS22, ZNF423, GOLGA6B, LEP, SCN4A, NTNG2, TRPM6, ADAM20, ABHD11, TLR6, MYBPC2,
COX7A1, IPCEF1, IDE, NOD1, FRMD4A, ZNF480, LINC02210-CRHR1, APBB1IP, HOXC5, ZNF506, TIRAP, GABRA6, ADAMTS1, GLI2, PLA2G4B, GALNT14, HOXA11, MC5R, PAQR5, CPPED1, COL15A1, GJA5, ARHGAP24, MILR1, DOP1B,
KRTAP2-3, ADCYAP1, GARRE1, CHN1, TCF7L1, ZNF154, TRPM2, RECK, ZC4H2, SPARCL1, LHX3, ZNF362, PRKAG2, ZNF221, PREX2, JADE2, TRHDE, HS3ST3A1, CEBPZ, CEACAM4, ZNF235, IL12A, NRL, CD1B, UBQLN2,
HOXA2, PRAMEF13, CEND1, FGF16, ZNF93, LGALS13, PTGS2, CCDC82, ACR, AP5Z1, TUBB4A, VN1R1, SGSM3, SLIT2, ZNF550, GPX5, STAP1, FAM204A, OR1A1, SLC13A4, DRC11, IQSEC3, NMBR, GAS7, BCL2,
B3GNT4, RASA4B, RNASEL, GRIK3, KLHL22, NHERF4, FOXC1, IRAG2, LMCD1, CUZD1, LILRB5, FFAR1, OR2H1, ACSM3, ADAMTS5, BSCL2, FFAR2, KAZALD1, KRTAP5-3, PAX2, CD74, ZNF257, OR12D3, CR1, TCN2,
CRYBG3, FOXD3, STEAP4, FFAR3, NLRP1, KMT2D, CRYAB, SNAI1, CIITA, TAS2R16, ZNF132, REM1, MARK2, CHRM2, SIGLEC6, CD22, NABP1, GSR, LRRC15, TNFRSF8, SLC4A5, NR1H2, TNFSF9, TCP10L, PIK3C2B,
COL19A1, CATSPERB, CD209, ZNF428, GSDMD, CD72, SLC2A11, FKBP6, P2RX1, LRRC32, PITPNA, RPRM, RNF144A, CELA3A, LMTK2, CHRNB3, MYCL, KLK8, ACACB, VEGFD, CASP5, HGH1, CD37, SFRP4, DRD5,
GLI1, GPRASP1, JAK3, EFNA2, SOCS2, AURKC, MARCHF1, RFPL2, NPBWR2, ACSL1, SYN1, CCDC30, EXOC6B, ARHGAP8, SIGLEC1, S1PR4, ADD2, ANKFY1, TMEM223, PHYHIP, GPR12, SYNE1, BSN, PCDHGA9, BICDL1,
WT1, TMPRSS2, CLEC4E, GCM1, TRIM62, AQP6, UPK1A, HDAC4, ATF7, PARP11, NOX3, NEU3, TDRKH, LOC100996750, SLC8B1, KLK6, CALCRL, BMP15, SYTL3, ZP2, ATP8B3, ROM1, POLM, ZNF671, NFKB2,
AANAT, KIF26B, TAF6L, DEFB126, MMP19, IL24, CIDEA, SLC9A5, CBLN1, GSTCD, TRIM66, NPL, CLDN14, EPHB1, ADGRE3, SPSB3, POM121L2, OSR2, YAF2, SYN2, TLN2, SVEP1, CMKLR1, GRK1, GPRC5B,
KBTBD11, HSPA1A, FGD2, ZDHHC11B, TSHZ2, FBXW10B, EPHB2, TEF, TNFRSF10C, CELA3B, OR2B6, CYSLTR2, IGFBP3, SLC5A12, PDE6G, HRH4, ZNF350, GABRD, NSUN7, KRT35, CRYGA, CLDN17, G6PC2, CTRB2, OR7A5,
CDKN1C, NEO1, PAX1, GCNT4, TBL1Y, LRAT, HRH3, APOD, RBPJL, CAMK2B, MAGEF1, TRIM58, CCR9, TFAP4, HNF4G, LPAR1, P2RX2, TSC22D3, TEP1, SH3BP5, CR2, HOXB8, ECHDC1, RBMY1J, FASLG,
ADORA3, OLFML2B, RORC, PDGFRB, DOC2B, ARHGAP4, GPT, NPR1, ZNF665, GPR45, CRKL, MOK, RAB3D, CCL1, SPIN2A, HHLA1, CRYBA4, KCNJ12, ACP3, ECM2, CCN3, HID1, PAPPA2, OR3A1, PCDHGA11,
SNCG, OR10H2, RBFOX1, ABHD18, SSTR4, CLPS, NTSR1, ZIM2, SLC2A4, MAFK, SPINT1, GPAA1, TRAF3IP3, PCSK5, TNFRSF6B, DLK2, FRRS1L, APOLD1, PAX7, ITFG2, OR2F2, TRIM68, LMF1, TAF1, OVOL3,
SLFN12, MCHR1, SOX17, SOCS1, ARHGEF40, PRSS53, CA3, MMP16, PAF1, ABCG4, SH3TC2, KLK10, NOTCH3, GSTP1, UTS2, MAPK8, IRAK4, SMIM5, SERHL2, TMEM100, MYOZ3, TNS2, PVALB, ZNF273, GPR68,
ATP6V1G2, CTRL, ZNF548, APBA1, VPREB3, KREMEN2, ZBTB7B, PICK1, CYTH4, KLK13, CLXN, ENGASE, GFRA2, PPP1R1A, BICRA, PARPBP, PITPNM3, LOC124906280, AGPAT3, NAP1L2, OR2B2, IKZF4, DOK3, MAP3K1, PRKCG,
ZNF557, IKZF1, KCNIP2, KIF24, SGCG, GUCY2F, FOXE3, PDE9A, SLC5A5, APLNR, ZNF286A, TESPA1, STRA6, EPB41, CD36, A4GNT, FAM153A, FAABTP, UCHL1, KLF8, CREB3L1, SPOCK1, TSHB, SNCB, RABEP2,
SZT2, PELI2, ONECUT1, CSF3R, GNAI1, MEST, LOC124906748, THSD7A, OR7E24, UPK2, CBR1, ZNF180, PRKN, IL3RA, CASP4, UST, LATS1, SGK3, PFKM, NCF4, ARL4C, HTR3B, LALBA, GULP1, PRAF2,
TSC22D1, CLSTN3, COL5A3, ADCY2, PIH1D1, HDGFL3, ZNF549, ROS1, MAGEC3, RASSF9, PDGFRL, CTAGE1, CAV3, TAF4B, CD33, KIAA0513, KRT37, CMA1, MYO3A, OR2F1, MFAP5, AFF2, SLC7A4, AGTR2, EBF2,
KCNA1, YJU2, SLC12A5, ADAM11, PDZD7, DAND5, CSN1S1, ZNHIT2, STK32B, GRWD1, ITGAX, EMSY, ATP6V1B1, ZC3H3, CAMTA2, JMJD1C, CHRNB4, CRISP1, ULBP1, SCN10A, KCNMB3, SPINT4, ART3, ING4, ACTN3,
HERC3, SLC22A5, CNTNAP3B, TIMP4, PLP2, ZSCAN18, EPHA3, ZNF212, WASF3, ASH1L, ARHGEF15, PRKX, TNFSF11, CDY1, HIP1, ZNF780A, NYX, CCDC144A, GNG3, ZFTA, POU6F1, GABRA1, FSHR, EMX2, UCP3,
GJB4, CASQ1, TLR1, RXRB, TENM4, MYBPH, CABP5, ZNF711, CLN3, LRRC17, GJA3, ADAM7, DCAF17, PRUNE1, PCDHA6, HSPA6, OSGIN2, MAGEC1, FBLN1, SEMA3A, KCNJ10, STAT2, PUF60, SAA2, TAS2R7,
TUSC3, CTDP1, SFTPB, BLNK, NXPH4, CNOT3, JPH3, ENTPD3, TMPRSS11D, OPCML, ZKSCAN8, DMAP1, IFNA7, SERPINB7, RALGPS2, CYSLTR1, CNKSR2, TCF15, LIN7B, HPCAL4, ATP6V0A1, MAGEB2, TMEM259, BTG2, MRC2,
EFR3B, HIP1R, GABRG2, DENND1C, ZNF528, TNMD, TPSG1, TCF7L2, OR7C2, NCLN, RASGRF1, ZNF493, ZNF623, CTBP2, CDX4, ALKBH1, KANSL3, GCC1, FZD4, ERV3-1-ZNF117, TFEC, CASP9, ZNF613, EDDM3B, RCVRN,
RFPL3, MAGEB4, ANGPTL2, LIMD1, CYP2F1, DCAF15, CPNE6, DRP2, TOM1L2, ANKMY1, PAPOLB, CD81, NHLH1, OR3A3, VTCN1, ZNF551, PDK4, ZIC3, APOL6, TMPRSS5, IFNA5, KAT6A, ZNF460, EPS8L1, CNTN6,
RIPOR2, ZBTB3, ZNF586, NSD3, ANK2, IRF5, ZNF780B, MTNR1A, IL22, KIAA0040, GUCY1A2, ADGRE1, CYFIP2, RASA4, GRIN2B, GABRQ, FAT2, DIPK2B, LPAR4, WDR4, CD244, SPIDR, EFEMP1, SHMT1, ZNF35,
FAM135A, GPATCH2L, HTR1D, CREB5, ZNF814, SEC14L5, ZNF224, GRPR, PRKCB, SV2B, LYVE1, TXK, SLC46A3, SPTB, STC1, MTNR1B, SMG6, GPR17, ZNF7, VASH2, ZKSCAN7, HTR3A, GNRHR, ASAP3, DCHS2,
ARK2N, ASIC2, PCDHA10, ZNF81, SPTBN5, AVPR1A, OMD, PNLIP, ALOXE3, NUDT9, ASCL3, ZNF430, NUP133, SOX2, OR2J2, MS4A1, CIDEC, TBX19, DDX54, DRD1, CD1E, RAB3B, POLR1F, TMPRSS15, BANK1,
POLDIP3, ADGRL4, DEPDC5, KDM8, PLSCR2, PDK2, PADI1, CAPN11, SLC8A1, RFX1, FAM76A, CNTNAP1, WDR91, FGF18, EDA, CIBAR1, THBS4, GRB10, GABRA5, P2RY14, NAA11, INTS5, PCDH11X, SIGLEC8, OR2J3

Decreased expression (533):
GTPBP8, PGAM4, LAP3, DUSP6, PPP2R3C, SLC7A5, LPGAT1, RPIA, GNAS, PIK3R4, ITFG1, KDM3A, CRYZ, SLC35F2, LSM6, C2CD5, ABCF3, LYPLA1, BLMH, ENOPH1, ZMIZ1, DYNLT3, ACOT9, PRKCD, DUSP11,
JMJD6, PRCP, P4HA1, KIFBP, FBXO7, TSEN2, SLC5A6, OXA1L, GOLT1B, TRIM13, GET1, DHRS7, IDH1, CD58, PECR, ZDHHC6, THAP11, YTHDF1, DENND2D, KIF2C, GSTO1, TLCD3A, TIMM9, CETN3, MRPS16,
UBE3C, PRPSAP1, TOR1A, ICAM3, STAT1, NGRN, SMURF2, KANSL1, PSMA5, MRPS2, MAPK13, TSPAN4, SEC61B, SLC25A32, NOL7, CNIH1, GSTM2, CTTN, GNG5, CMC2, PCNA, HSD17B11, DSG2, TNPO1, ITGAE,
TAF11, AURKA, SLC25A13, P4HA2, HLA-DMA, NCKAP1, MRPL34, ANXA5, NUP54, ZW10, HSPB1, DHX40, NCK1, TBPL1, PCID2, AMZ2, RIC8A, CCDC86, PPP1R26, PSMB10, COPS4, TACO1, IER5, PLOD2, TNFRSF21,
TYROBP, CSK, FRS2, SLC2A6, GLT8D1, NT5DC2, FUT1, MEA1, HEATR3, TMEM109, DERA, SFXN3, CMTR1, POGLUT1, VOPP1, PSMG1, AHR, IL17RB, TCEAL4, MAD2L1BP, IL32, SPEG, ITGB1BP1, PFN1, SLC35D2,
BNIP3L, CD3D, TWF2, GFOD1, KPNA3, FBP1, ZBTB38, RNF113A, DNTTIP2, TRAK2, PSMD7, CAPZA1, CNDP2, SLC75A1, LOC127933115, DECR1, FOS, MTX1, PMF1-BGLAP, CIAO2B, SERPINA7, LNX1, SPHK1, UBE2K, PLEKHJ1,
SMG8, LAMTOR5, HERPUD1, SPCS1, TBC1D4, DNAJC15, GPC1, ITGB2, UBB, SH3GLB1, SAP30BP, CIB1, JUN, NDUFA9, ANXA7, RABEPK, LRRC40, TRAPPC3, USP1, PROS1, FIS1, IARS2, CERS6, TJP1, AGAP1,
LGALS1, SPATS2, UBE2E3, PIPOX, ERLIN1, ST8SIA1, NOP10, DCK, PMPCA, TM9SF2, IGF2BP2, MRPS7, ISOC1, HSD17B10, VAV3, CDC25B, SERPINB6, MED28, SLC35A5, ARPC2, TFB1M, NCK2, GRPEL1, SH3BGRL3, CENPS-CORT,
GGH, POLR1D, SCCPDH, GABARAPL2, VKORC1, PSME2, CCDC93, ADORA2B, DHX15, ANP32B, MAIP1, POLE2, SLC25A46, ARL6IP5, NECAP2, LBR, CAP1, PLS1, ATOX1, PDCD10, SUCLG2, MVP, PRDX4, CELSR3, POGK,
TOMM34, ZNF281, AHSG, SNRPC, SDC4, C4BPB, TFG, GTF3A, YIF1A, IFT25, POMGNT1, MXRA7, POGLUT2, GID8, RNF5, MAGI1, PALLD, ASGR2, AGMAT, APOA2, GLRX2, LAMTOR2, BLCAP, MRGBP, TAF9,
SH3D19, MAN1B1, APOB, APOC3, USP4, MED21, LASP1, MORF4L1, ATP5F1E, NAP1L4, TUBB2B, FKTN, EXOSC8, SMC3, MINPP1, RBM7, TMEM123, MOGAT1, HSPA5, THYN1, VDAC1, AKR1A1, ACTN1, UFM1, TARS2,
TRIM39-RPP21, TIMM8A, MSMO1, SLC31A1, TMEM14B, ARMCX6, ABCE1, COTL1, SEC61G, FNBP1L, LOC124907782, CAMLG, GNG10, USO1, MEAF6, PLEK2, A1CF, ZDHHC7, EXD2, CMPK1, HPD, TXNDC15, TOR1B, ABCG5, CCDC90B,
FAM222B, DDX50, FXN, PLOD1, PSMA1, PDIA5, UNC50, SIGMAR1, ATP1B1, RAD54L, PTTG1, TICAM1, ABCA5, NDFIP1, HAX1, CDK7, HMGCL, TMEM59, UROS, VTN, MYL12B, MRPL23, EDEM1, PLGRKT, ENO2,
EXOSC9, DFFA, SOAT2, RAB5IF, TMED7, TGFBI, PRELID3B, S100P, COPS7A, RAP2A, CCNB1, EOGT, CRY1, MYO6, DDX5, SELENOF, UBA3, COMMD1, APOA1, SERPINA1, SARS1, HEATR6, RNF220, M6PR, MACROH2A1,
MPC2, DDX47, CASK, TBCB, PTDSS1, MAP4K3, AP3S1, MTHFD2, EIF2D, ACTR3, ERAL1, PCGF2, PDS5A, MRPL58, DEK, CHMP4B, SUMO4, ROCK1, FN1, DYRK4, MTRR, ASAP2, STOML2, WARS1, CDK5RAP1,
ADAR, PARK7, STAU1, CDC45, AK4, CHD1, WAPL, ACY1, PSMB3, RPN2, CHUK, SSR1, EPS8L3, RAB8B, SLC39A14, XPO1, MEX3C, ORM2, IL2RG, DSN1, HACD1, PSRC1, NOL11, MRPL37, RAP1B,
ATP6V1G1, NETO2, ALG5, VAMP3, FCER1G, GLOD4, SEC31A, PPT1, RPL23A, TMED9, IPO5, FABP1, TFAM, PCNP, ORM1, ARPC5, BZW1, SNX3, YEATS4, LDHA, RBFA, RAB32, GRSF1, HNRNPK, MCFD2,
THOC1, RPL35, IFT20, UCHL3, PPP1CB, FUBP3, APOC1, VPS45, IFNGR1, CA5A, INTS12, CHEK1, UAP1, MRFAP1L1, COPB1, RPN1, NUP62, SACM1L, TMEM45A, CPOX, COX7A2L, ADGRA3, WDR82, NOP14, CHI3L2,
MRPL57, COG2, DNAJC9, RPS23, ARMH3, IBTK, CDA, ZBED8, DRAP1, GMPPA, CTPS1, BCS1L, RPS17, ASB7, MGAT4B, RAP1A, ANXA10, NPTN, EDF1, PRNP, NDUFAF3, WASHC3, IFRD2, TPM4, SERPINC1,
SLC11A2, SMIM10L1, TMED5, TATDN2, ABHD10, EEF1E1, SS18L2, ZMYM2, TMEM14A, ARPC1B, SLC25A36, KDM5B, CALM3, CUTA, GLB1, HLA-E, FRYL, B4GALT3, RNASEH2A, PLEKHA5, BTBD1, COQ4, DNAJB14, SMN2, LAPTM4A,
B4GALT4, VPS72, STUB1, CMAS, CX3CL1, PDIA6, NIT1, SLC16A3, TP53BP1, CPNE1, DTYMK, MMS19, CTSA, TFRC, LTA4H, SLC35A1, EEF1A1, RAB8A, SUPT3H, RPL26L1, APOH, FLOT1, MRPL46, RPS27L, STX1A,
RPL41, IQGAP1, HSD17B8, BUB3, RBM6, PHKG2, MAP3K4, DCLRE1A
